Organism: Homo sapiens
Source: Enrichr library RNA-Seq Disease Gene and Drug Signatures from GEO
Set type: genes differentially expressed between conditions of a GEO RNA-seq study
Resource: http://www.ncbi.nlm.nih.gov/geo/

Up-regulated or higher (498):
AC010970, ACP2, ACSL1, ADAMTS14, ADAMTSL4, ADAR, ADIPOR1, ADM, AGRN, AGTRAP, AIFM2, AKR1B1, AKT1S1, ALAS1, ALDOA, ALOX5AP, AMPD3, ANPEP, ANXA1, ANXA11, ANXA2, ANXA5, AP5B1, APOBEC3A, APOL1,
APOL3, AQP9, ARAP1, ARF1, ARFGAP3, ARHGAP31, ARHGEF11, ARHGEF2, ARID5A, ARPC1B, ATF5, ATOX1, ATP13A3, ATP2C1, ATP6AP1, ATP6V1B2, ATP6V1H, B2M, B4GALT1, BCL2A1, BCL3, BCL6, BHLHE40, BHLHE41, BST2,
BTG2, C1orf122, C1QA, C1QB, C1QC, C3AR1, C5AR1, CA12, CALM1, CASP4, CBX6, CCL13, CCL18, CCL2, CCL3, CCL3L3, CCL4, CCL4L2, CCL5, CCL7, CCL8, CCND3, CCR5, CD14, CD274,
CD300E, CD300LF, CD40, CD44, CD48, CD53, CD55, CD63, CD68, CD82, CD83, CDC37, CDK5RAP2, CEBPB, CES1, CFB, CFLAR, CHI3L1, CHMP5, CHST11, CISH, CKAP4, CLEC12A, CLEC4A, CLEC4E,
CLEC5A, CLIC1, CMKLR1, CMPK2, CNP, COXFA4L3, CREG1, CRIM1, CSF1, CSF2RA, CSF2RB, CSTB, CTSB, CTSC, CTSH, CTSL, CTSS, CTSZ, CXCL1, CXCL10, CXCL16, CXCL2, CXCL3, CXCL5, CXCL8,
CYB5R3, CYBA, CYBB, CYP1B1, CYP27A1, CYP27B1, DDX60L, DENND5A, DHX58, DPYSL3, DRAM1, DTX2, DTX3L, DYNLT1, EFHD2, EHBP1L1, EHD1, EIF2AK2, EMILIN1, EMILIN2, EML4, EPB41L3, EPOP, EPSTI1, EREG,
ETS2, FBP1, FBXO6, FBXW5, FCAR, FCER1G, FCGR2A, FCGR2B, FERMT3, FGR, FLNA, FMNL1, FOSL2, G0S2, G6PD, GADD45G, GBP1, GCH1, GK, GLA, GLIPR2, GLRX, GLUL, GM2A, GNA15,
GPSM3, GRAMD1A, GRINA, GSN, GSTO1, GTPBP2, H1-0, H1-10, H3-3B, HBEGF, HCK, HELZ2, HERC5, HIP1, HK2, HK3, HLA-A, HLA-B, HLA-C, HLA-DRA, HLA-DRB1, HLA-DRB5, HLA-E, HLA-F, HLX,
HS3ST3B1, HSP90B1, HSPB1, ICAM1, IDO1, IER3, IFI27, IFI35, IFI44, IFI44L, IFI6, IFIH1, IFIT1, IFIT2, IFIT3, IFITM3, IFNGR2, IGF2R, IGSF6, IKBKE, IL10RA, IL1A, IL1B, IL1RN, IL2RA,
IL3RA, IL4I1, IL7R, INHBA, IRF7, IRF9, ISG15, ITGA5, ITGAX, ITGB8, JUNB, KCNN4, KMO, KYNU, LAP3, LCP1, LCP2, LGALS3BP, LGALS9, LILRB1, LILRB2, LILRB3, LILRB4, LIMK1, LIMK2,
LITAF, LRP10, LSS, LY6E, LYN, MARCKS, MARCO, MCL1, MFSD12, MINK1, MLLT6, MMP1, MMP14, MMP19, MMP9, MNDA, MPZL1, MRC1, MS4A7, MSC, MT1E, MT1F, MT1G, MT1H, MT1M,
MT2A, MTF1, MTND4P12, MVP, MX1, MX2, MXD1, MYD88, MYL12A, MYL6, MYO1G, N4BP1, NADK, NAGK, NAMPT, NAMPTP1, NAPA, NCF1, NCF1B, NCF1C, NCF2, NCOA4, NDP, NDRG1, NDRG2,
NDST1, NDUFV2, NECTIN2, NFE2L2, NFKB1, NFKB2, NFKBIA, NFKBIE, NIBAN2, NINJ1, NR1H3, NUCB1, OAS1, OAS2, OAS3, OASL, OAZ2, OGFR, OLR1, OPTN, OS9, OSCAR, OSM, P2RX4, P4HB,
PARP10, PARP12, PARP14, PARP9, PCK2, PCNX1, PDCD6IP, PDE4A, PDE4DIP, PDIA3, PDLIM7, PGD, PID1, PILRA, PIM3, PKM, PLA2G7, PLAUR, PLD3, PLEK, PLEKHO1, PLK3, PLSCR1, PML, PMP22,
PNKD, PNP, PNPLA6, PNRC1, PPARD, PPBP, PPIF, PPP1R15A, PPP1R18, PRKCD, PROCR, PSMA6, PSMB8, PSME2, PSTPIP2, PTAFR, PTGS2, PTPN1, PTPN6, PTPRE, QPCT, QSOX1, RAB13, RAB24, RAB5IF,
RAC2, RELB, RHBDD2, RHBDF2, RHOQ, RIGI, RILPL2, RNF144B, RNF19B, RNF213, RPS6KA1, RRAS, RRBP1, RSAD2, RTCB, S100A11, S100A8, S100A9, SAMD9, SAMD9L, SAT1, SBNO2, SCG5, SDC2, SERPINA1,
SERPINE1, SH3BP5, SH3PXD2B, SHFL, SHKBP1, SIGLEC1, SIRPA, SLAMF7, SLAMF8, SLC11A1, SLC15A3, SLC16A3, SLC1A3, SLC2A3, SLC2A6, SLC31A2, SLC3A2, SLC43A2, SLC7A11, SNX10, SOCS3, SOD2, SP110, SPHK1, SPI1,
SPTAN1, SQOR, SRC, SRGN, SRXN1, SSB, ST3GAL1, ST3GAL2, STAT1, STAT2, STOM, STXBP2, SUSD6, TALDO1, TAP1, TAP2, TAPBP, TBC1D9, TCIRG1, TFRC, TGM2, THEMIS2, TIMP1, TLR2, TMBIM1,
TMEM176A, TMEM176B, TMEM50A, TMSB10, TNFAIP2, TNFAIP3, TNFAIP6, TNFSF10, TNFSF13, TNIK, TNIP1, TNIP3, TNS3, TOR1B, TPM4, TRAF1, TREM1, TRIM21, TRIM25, TSC22D1, TXN, TXNIP, TXNRD1, TYMP, TYROBP,
UBA7, UBC, UBE2L6, UBE2Z, UCP2, UGP2, UNC13D, UNC93B1, UPP1, USP18, UXS1, VASP, VCAN, VDR, VIM, VMP1, VWA8, WARS1, WBP2, WTAP, XAF1, ZC3H12A, ZNFX1

Down-regulated or lower (496):
ABHD12, ABI3, ACP5, ACTB, ACTG1, ACTR2, ADA2, ADAM8, ADAM9, ADAP2, ADCY7, ADORA3, AHCY, AHNAK, AIF1, AKR1A1, ALDH2, ANKH, AP1B1, AP1S2, AP2A2, AP2M1, AP2S1, APEX1, APMAP,
APOC1, APOE, ARHGAP4, ARHGDIB, ARL6IP4, ARPC4, ASPH, ATP1A1, ATP5F1A, ATP5F1B, ATP5F1E, ATP5MC2, ATP5MC3, ATP6AP2, ATP6V0D1, BASP1, BLTP2, BLVRB, BTF3, C1orf162, C6orf62, CALM2, CALM3, CALR, CAMK1,
CANX, CAPG, CAPZB, CCND1, CCT5, CCT6A, CD151, CD163, CD36, CD4, CD74, CD84, CD9, CD93, CD99, CFL1, CKB, CLTA, CLTC, CORO1A, COTL1, COX4I1, COX5A, CSDE1, CSF1R,
CST3, CTB-63M22, CTSD, CTSK, CYCS, CYFIP1, DAB2, DAPK1, DDB1, DDX17, DGKZ, DHCR24, DNMT1, DOCK2, DPP7, ECHS1, EEF1A1, EEF1B2, EEF1D, EEF1G, EEF2, EIF3A, EIF3B, EIF3C, EIF3CL,
EIF3K, EIF3L, EIF4A1, EIF4B, EIF4G1, EIF4G2, EIF5A, EIF5B, EMP3, ENC1, ENG, ENO1, ERP29, F13A1, FABP5, FADS1, FADS2, FASN, FAU, FBL, FCGR3A, FCGRT, FCN1, FSCN1, FTL,
FUCA1, G3BP1, GADD45GIP1, GAL3ST4, GALM, GANAB, GAPDH, GAS7, GASK1B, GCLC, GDI2, GLUD1, GNAS, GNPDA1, GNS, GPI, GPNMB, GPX1, GRAMD4, GRK2, GRN, GSTP1, H2AX, H2AZ1, HCLS1,
HEXA, HEXB, HK1, HM13, HMGA1, HMGB1, HMGN2, HMOX1, HNRNPA1, HNRNPA3, HNRNPAB, HNRNPC, HNRNPF, HNRNPK, HNRNPU, HOMER3, HSP90AA1, HSP90AB1, HSPA8, HSPD1, HTRA1, IDH1, IDH2, IER5L, IFI30,
IGFBP4, IL1R2, ILF3, IMPDH1, IMPDH2, INPP5D, INSIG1, IRAK1, ITGB2, ITGB5, ITM2B, KCNAB2, KCTD12, KIAA0930, LACC1, LAMP1, LAMTOR4, LAPTM5, LASP1, LDHA, LDHB, LGMN, LHFPL2, LMNA, LPL,
LRP1, LRPPRC, LSP1, LTA4H, LTBP2, LYZ, MACROH2A1, MAFB, MAT2A, MATR3, MCM3, MCM5, MCM6, MCM7, MDFIC, ME2, MERTK, MFSD1, MIF, MKI67, MLEC, MMP2, MMP7, MPEG1, MPP1,
MRC2, MRPL12, MSN, MSR1, MT-ATP6, MT-CO1, MT-CO2, MT-CO3, MT-CYB, MT-ND1, MT-ND2, MT-ND3, MT-ND4, MT-ND5, MT-ND6, MTRNR2L12, MYO1B, MYO5A, MYO9B, NAA50, NACA, NAP1L1, NASP, NBL1, NCF4,
NCOR2, NDUFB2, NDUFV1, NISCH, NME1, NME2, NME4, NONO, NOP56, NPC2, NPL, NPM1, NRP1, NUCKS1, NUCLEOLIN, OAZ1, OXA1L, PA2G4, PABPC1, PARK7, PARP1, PARVB, PCBP2, PCNA, PDIA6,
PDXK, PEBP1, PFN1, PGAM1, PHB1, PIEZO1, PITHD1, PLAU, PLCB2, PLEC, PLEKHO2, PLOD1, PLTP, PLXND1, POLD2, POLR2E, POLR2L, PPIA, PPP1R14B, PPT1, PRDX1, PREX1, PRKDC, PRNP, PRPF8,
PSAP, PTGES3, PTMA, QARS, QKI, RAB31, RAB3IL1, RAB5C, RAC1, RACK1, RAN, RANGAP1, RAP1A, RAP2B, RASA4, RASSF2, RCBTB2, RGS10, RHOA, RIN3, RNASE1, RNASET2, RNF130, RNH1, RP11-572P18,
RPL10, RPL10A, RPL11, RPL12, RPL13, RPL13A, RPL14, RPL15, RPL17, RPL18, RPL18A, RPL19, RPL21, RPL22, RPL23, RPL23A, RPL24, RPL26, RPL27, RPL27A, RPL28, RPL29, RPL3, RPL30, RPL31,
RPL32, RPL34, RPL35, RPL35A, RPL36, RPL36A, RPL37, RPL37A, RPL38, RPL39, RPL3P4, RPL4, RPL41, RPL5, RPL6, RPL7, RPL7A, RPL8, RPL9, RPL9P8, RPLP0, RPLP1, RPLP2, RPS10, RPS11,
RPS12, RPS13, RPS14, RPS15, RPS15A, RPS16, RPS17, RPS18, RPS19, RPS2, RPS20, RPS21, RPS23, RPS24, RPS25, RPS26, RPS27A, RPS28, RPS29, RPS3, RPS3A, RPS4X, RPS5, RPS6, RPS7,
RPS8, RPS9, RPSA, RTN3, RTN4, RXRA, S100A4, S100A6, SARAF, SCAMP2, SCD, SELENOP, SERBP1, SERPINB6, SET, SGPL1, SH3BGRL3, SH3KBP1, SLC12A7, SLC16A1, SLC25A3, SLC25A5, SLC25A6, SLC37A2, SLC39A8,
SLC6A6, SLC7A8, SLCO2B1, SNRNP70, SNU13, SNX5, SORL1, SPARC, SPP1, SRRM2, SRSF1, SRSF3, ST14, STAB1, STMN1, SYNCRIP, TACC3, TBC1D9B, TBXAS1, TGFBI, TGFBR1, TGFBR2, THBD, TIMP2, TK1,
TKT, TMBIM6, TMEM119, TMSB4X, TNFRSF11A, TNFRSF1B, TNS1, TPCN1, TPD52L2, TPI1, TPP1, TPST2, TPT1, TREM2, TRIM28, TRPM2, TSPAN15, TSPAN4, TSPO, TTYH3, TUBA1A, TUBA1B, TUBA1C, TUBB, TUBB4B,
TUBGCP2, TUFM, UBA52, UBXN11, UQCRC1, VAMP8, VASH1, VAT1, VSIG4, WDR11, XRCC5, XRCC6, YBX1, YWHAB, YWHAE, YWHAG, YWHAH, YWHAZ, ZFP36L1, ZMIZ1, ZYX

Set: Mycobacterium smegmatis Macrophage 18hr GSE67427
Study: GSE67427
